Calcium Partial Emt Carcinoma GSE157892 2
Mus musculus, Enrichr library RNAseq Automatic GEO Signatures Mouse

Study: GSE157892
Set type: genes differentially expressed between conditions of a GEO RNA-seq study

Up-regulated or higher (250):
Acan, Acot2, Acvr1b, Adgrg2, Adgrl2, Adpgk, Akna, Akr1c14, Aldh18a1, Aldh1l2, Angptl6, Ano10, Arap2, Arl8a, Asns, Atf5, Atf6, Atp2a3, Atp2b1, Atp6ap1, Atp6ap2, Atp6v0b, Atp8b1, AU040320, Avil,
B3gnt2, Bcat1, Bdnf, Bltp3b, Btg3, Calcrl, Cbarp, Cbx4, Ccl20, Ccn2, Cd68, Cdsn, Cebpb, Cfap43, Chac1, Chid1, Chit1, Cilk1, Clic5, Cln8, Col18a1, Col6a2, Cpeb4, Cpvl, Crebl2,
Cth, Ctsc, Ctsl, Cxcl17, Cyp27a1, Daam1, Dennd2d, Dennd4a, Dhrs9, Dock4, Dus2, Eea1, Ehd4, Eif3c, Elmod2, Eml2, Enpp5, Nbl1, Epg5, Extl1, Fam234a, Fndc3b, Fuca2, Fut8, Fxyd5,
Gab2, Gabarapl1, Gak, Galnt3, Gba1, Gfpt1, Ggta1, Ghitm, Gla, Glce, Gm18609, Golga4, Gpr137b, Gsto2, Hapln4, Hbegf, Hexa, Hhipl1, Hif1a, Ibtk, Igdcc4, Igsf8, Il1rn, Il4ra, Inpp5b,
Irak3, Irf6, Jam2, Kctd15, Kif13a, Klra2, Krt23, Krt39, Lamc1, Lamc2, Leprotl1, Lgmn, Lhfpl2, Lims1, Lmcd1, Lratd2, Lrrc8d, Lrrfip2, Ltbp3, Lyve1, Madd, Man1a, Marchf9, Mavs, Mcfd2,
Mib2, Mitf, Mmp13, Mmp19, Mpzl2, Mroh1, Msln, Mtm1, Mtss2, Myo1d, Ndel1, Nfatc4, Nfe2l1, Npc1, Nprl3, Nt5e, Nucb1, Osbpl9, Osmr, Otub2, Otud1, P2rx4, P3h2, Paqr3, Pck2,
Pcx, Pdgfc, Pdzd7, Phf10, Phyhd1, Pilra, Pkn3, Pla2g12a, Pld1, Plekhn1, Plxna3, Pogk, Rbp4, Ppard, Ppm1j, Ppp3cc, Prpf40b, Psph, Pstpip1, Ptpn22, Ptprn, Pvr, Rab11fip5, Rab27b, Rabggta,
Rai14, Rasa3, Rassf5, Rcan3, Rhbdd1, Ric8a, Rin1, Ripk3, Rnf11, Rorc, RP23-328F3.4, Rps6ka2, Rragd, Sel1l3, Selp, Sema3c, Serpinb1a, Serpinb8, Sesn2, Aig1, Sft2d2, Sgms2, Sgsh, Sgsm2, Shf,
Shmt2, Gda, Slc25a37, Slc30a4, Slc39a11, Slc3a2, Slc6a9, Slc7a11, Slc7a5, Slc9b2, Snx33, Socs2, Sorbs1, Sorbs3, Ss18l1, St6galnac4, Stard5, Stc2, Sun2, Tacc2, Tbc1d2b, Tecpr1, Thbd, Thsd4, Tigit,
Tmbim1, Tmem117, Tmem151a, Tmem161a, Tmem163, Tmem54, Tmem86a, Tnfrsf23, Tnxb, Tox, Tpm2, Tpp1, Trib3, Trim35, Tsku, Ttc7b, Ttll7, Uap1l1, Ube2q2, Uckl1, Vat1, Vmn2r3, Wfs1, Wnt7b, Zfand2a

Down-regulated or lower (250):
2310033P09Rik 5031439G07Rik 9430038I01Rik A930004D18Rik Aacs AC149090.1 Acat1 Acin1 Acly Aco1 Actr5 Ahcy Ahcyl Ajuba Alb Anks4b Anp32a Apaf1 Apcdd1 Apex1 Arhgap24 Arl4c Arrdc2 Asb4 Bag3
Bahcc1 Bak1 Bok C1qtnf6 Cacna1a Camk4 Caskin1 Ccar1 Ccdc85b Ccdc92 Cdc42ep1 Cdc42ep4 Cetn2 Cfp Chml Cklf Clcn6 Clu Colgalt1 Commd9 Csf1 Csrp2 Ctnnal1 Cxxc4 Cyp4b1
D630003M21Rik Dag1 Dcbld1 Ddah2 Dera Dffb Dhcr7 Dhrs4 Dipk2a Dmpk Dnaaf3 Dnah14 Dvl2 Eaf2 Eif1ax Elovl6 Epha7 Fads2 Fasn Fas Fscn1 Gadd45b Gimd1 Gjb3 Gjc1 Glipr1
Glis2 Gm10182 Gm15387 Gm20605 Gm21596 Gm4631 Gm7645 Gpr15lg Grb7 H2bc21 Herc3 Hes1 Hexim1 Hmgb2 Hmgb3 Hmgn2 Hnf4a Hnrnpa1 Hnrnpa2b1 Hnrnph1 Hnrnpm Hs2st1 Icam1 Ice2 Id2
Idh1 Idi1 Ift80 Ilk Insig1 Ints9 Irgm1 Isy1 Itgb3bp Jarid2 Keg1 Kmt5c Larp7 Lca5 Lect2 Lgr5 Lpar6 Lpin1 Lsm4 Lsm5 Lsm6 Luc7l3 Map2 Map3k14 Men1
Mettl14 Mlxipl Mmd Mrc1 Mrpl40 Mrps6 Ms4a6c Msto1 mt-Cytb Mvd Mvk Mycn Myd88 Nadk2 Nap1l1 Ncoa5 Nelfa Nfyc Npas1 Nphp3 Nsdhl Nsmaf Nt5c3b Nup210l Nutm1
Oard1 Oaz1 Pclaf Pcyt2 Pgp Pkig Pak1 Pms1 Pmvk Pnpla3 Pold3 Polr2d Polr3g Pop1 Ppm1e Ppp1cc Ppp1r7 Ppp1r9a Ppp2r2b Prex2 Prkag2 Prox2 Proz Prss35 Psd
Psmb10 Ptgds Ptma Pwwp3a Rab19 Rabl2 Raly Raver1 Rbm14 Rfxap Ripply1 Rnaseh2b Rnaseh2c Rnpep S1pr2 Safb Samhd1 Sc5d Scara3 Scd2 Schip1 Serpini1 Shmt1 Slbp Slc17a1
Slc27a3 Slc2a2 Slc2a6 Smarca1 Smo Snrpf Acat2 Sptssa Srebf1 Srsf3 Srsf6 Ssbp3 Stard4 Sult1d1 Svbp Syt11 Taf11 Tfeb Thoc3 Thoc7 Tigd3 Tk1 Tmem132a Tmem216 Tmem39b
Tmem41a Tnfaip3 Tnfaip8 Tnnt2 Tnrc6a Tob2 Top1 Tor1aip1 Tprkb Trim7 Ttc8 Tuba1a Twf2 Txn1 Txnrd2 Tyw3 Ubtf Vash2 Vsig1 Wasf1 Wdr6 Zbtb45 Zfp322a Zfp386
